BRD-K71452126
Homo sapiens, Harmonizome dataset LINCS L1000 CMAP Chemical Perturbation Consensus Signatures

Set type: small molecule perturbation
Association: gene-small molecule associations by differential expression of gene following small molecule perturbation
Measurement: gene expression by L1000 assay

Increased expression (211):
SPRY2, MOCS1, CHD9, DELE1, CFDP1, TMEM260, RNF39, ICAM1, ETV1, EGFR, NFKB1, METTL17, TSEN2, BCL6, EDEM2, TRAF1, SLC12A7, ERO1A, HOXB7, MORC4, FTO, BDH1, DEFB4A, BEX1, GSTK1,
SEC24C, RPS27L, GOLIM4, DPY19L1, PCBD1, TNIK, DDAH2, TRIM9, IL36G, OPRPN, NUP210, ADGRL3, MTUS1, PTPN2, COQ9, ZNF76, CCKAR, ATXN2, RPL23AP32, RPL26, CXCL14, INVS, SLC38A7, PIEZO2, RMND1,
TCF7, LIG3, OSMR, ARID5B, ASXL2, MAGI1, SS18, GATB, BICD1, DDR2, APBA3, RPS25, SETD5, DPH5, RARA, MSANTD2, SERPINB1, ADAM17, SUPT7L, SPINK5, PDPR, ZNF12, SFTPB, GRK5, LYRM4,
SNORA21, MTHFSD, FZD2, RIN2, ACAD10, ARHGEF40, ADORA2B, AKAP8, DSG3, ANKRD49, GSTCD, TMPRSS11D, TNFAIP1, LAMA2, RNF122, SAMD4A, RPL35A, SOWAHC, SPRR2B, EPHB3, AVPR1A, TAF1D, IL19, CXXC4, SUPT3H,
SPTBN1, SMAD3, ZFP30, SLIT2, LIMS1, OGFOD1, OR10H3, PCDHB11, NOP53, MARCKS, PCGF1, CTTN, ZBTB38, KHDRBS3, ARHGAP15, ITIH5, GADD45G, TNIP2, FZD1, CLIP1, BCKDHA, HFE, TLR2, ZNF23, DNAJC24,
HHAT, SCCPDH, NDRG2, HNRNPA3, KCNK1, SFSWAP, COG7, ANKFY1, ZNF573, TRIOBP, RPL6, MCC, COX7C, GTF2H3, GTPBP8, PTCH1, CTSC, TNFSF10, MPDZ, APOLD1, UNC119, F2R, COL1A1, NDUFAF4, KIAA0319L,
USE1, ETV5, CCDC102B, VPS13C, LOC730101, FBXW4P1, PPFIBP2, GALNT6, HDAC11, PEX12, MACF1, SUCLG2, ABLIM1, SETD6, POLR3E, RXYLT1, TLE1, SFTPC, SLC19A3, NRIP1, TAOK1, PDE1C, MRPS30, NF1, GABPB1,
ARMCX3, MINDY1, MCPH1, ZBTB35, CXCR4, EBF2, NOL8, SDHA, WDFY3, RHCG, GJA4, TTC31, DYNC1LI2, HPSE2, MAPK13, DDR1, UNC45A, FMO4, PCBP4, APBA1, P2RX4, TLCD3A, CCDC91, UBE3B, SNX24,
EN2, SGCE, SOX4, BFAR, NFIB, LRRC41, HAUS4, PSMD7, NPY6RP, SEC31B, ASTN2

Decreased expression (250):
GALNT3, SRF, ZER1, FGFR3, SLC14A1, S100A5, PRUNE1, ANKRD27, RRAGA, PROP1, PPP1R2C, RNF114, RCL1, FOXE3, SOCS2, CTNNBIP1, NDST4, YKT6, NAA50, CCNE1, EGR4, ETF1, CDC40, LDHC, INTS8,
KDELR2, PACC1, TKTL1, TMEM158, GAPDHS, ALPG, CYTH1, MEPE, GTF2A1, PSME4, AKAP3, ACTN3, LDB3, NSG1, LIMS2, ST3GAL5, GPR6, UBN1, BAHD1, BLCAP, HERC5, TARDBP, EHF, RXRA, EFHC2,
KDM5B, HDAC2, CBFA2T2, ERMP1, FOCAD, ADIPOR1, RPUSD2, TUBGCP2, HK1, NUP133, POLB, WDR26, TMED3, TBX21, PSMC1, PADI4, ADISSP, CDC25A, AREG, EIF2AK2, SLC9A1, FAM53C, RDH8, PNOC, AQP2,
GFI1B, H1-2, DHX57, SLC25A14, ADPGK, LRRC15, TM9SF2, TCEAL2, MYD88, CD300C, MAST3, ALOX5, FXYD1, RBM38, CYB5R3, MAGEB2, DCUN1D2, DUSP26, AOC2, SLC2A8, AVPR2, PLPPR2, KLF10, COL8A2, CCDC33,
C11orf24, COMP, CHAF1B, AP2S1, COG5, AMBN, HTR6, SRP54, RAP1B, FAM117A, STYK1, POLR2L, CNKSR2, ASIC3, SLC12A1, ACTL6B, PPAT, ATP6V1A, STK26, NRGN, SYN3, MFN2, AHSP, UBE2S, EPB42,
SERTAD2, LNPEP, FAM171A1, PRSS50, TEKT2, NPTN, MIIP, CTRC, SLC1A5, TESK2, RS1, MTAP, PRM2, CPAP, CELA3B, RNF41, RSAD2, SERPINE2, KRI1, DRD5, NLGN4X, GPC5, REG1A, TK1, ZNF185,
VCPIP1, PPP1R1A, SIDT2, CELA3A, RIBC2, TMCC2, FCN1, AIRE, HAUS6, CORT, HBQ1, KLHL21, WNT5B, YWHAH-AS1, GCNT2, SMARCA2, TRIM46, KCNJ4, PMEL, PTTG1IP, CCR3, HIRA, RECQL4, ERCC6L, PTGDR,
RYR2, TXNIP, HEXIM1, SAE1, CNNM4, C2CD2, UTF1, LYST, NCAPD3, GHRH, CLSTN1, NIPAL3, GYS1, ESRP1, YY1AP1, PPM1B, SLC25A44, KIAA0930, STIL, TALDO1, CDC16, IAPP, MYOM2, WRAP73, TOR1B,
OAZ2, IL23A, ZBBX, EHD1, PKD1, AEBP1, KIR2DS4, STEEP1, GNAI2, CHCHD7, POU2F2, EIF4EBP2, DDI2, PAGE4, GYPA, PRKG2, CABYR, MAPK1, GLO1, RAB30, FKBPL, TSSK1B, GAD2, CD7, OMD,
SF3B3, MCM10, SLC37A4, FTCD, PARP11, DCTD, GRIK4, ANO3, CASC3, H2BC21, NLRP2, SAC3D1, PHTF2, MACROH2A1, OTUD7B, ZNF106, CELA2A, POLE, MRTFA, CNNM1, CTRL, BIK, C5AR1, CR1, GUK1
